# CEBPG

Organism: Homo sapiens
Source: CM4AI KOLF21J CRISPRi Gene Perturbation Atlas, Harmonizome

Up-regulated genes (197):
MYLK2 STARD6 KCTD21 CXCR6 AFF3 VDAC2 MAEL ALG3 SCNN1D REELD1 TGFBI PPM1D GSC APOBR GFPT2 CIC RTL9 RGS8 C1QBP DOK2 ITPK1 CLEC4D FSCN2 AOC1 TTN
OR1F1 ZAN CHIC1 FMO2 LRRC43 SLC16A6 MYH6 STPG3 TSBP1 HBZ ACE2 MR1 CYP2A6 H3-5 C8orf74 CHRD CPA3 PAX2 TMOD4 BMP8B SLC16A10 SLC22A16 PLCH2 SULT2A1 CTXND1
LYZL6 APAF1 ORM2 GAD2 MUC21 AIPL1 SIX3 RARB ZC3H11C CD8B PRICKLE2 SRARP GJB6 SCN3A ANKRD55 GJD2 OSTF1 FMO1 MYO1G FAM90A26 COX6A2 LRRC38 DCAF7 PTGER1 PRR4
INSM2 BTLA OSCP1 CCDC154 MKRN3 STAM CCER2 KIF5C TMC2 RASSF6 CXCR4 NFIX CARD18 MARCOL RGCC CLCNKA CFAP45 PLXNB2 CFP SDR16C5 TAS1R1 GNG8 PDZRN4 MFAP5 OR2J3
MSANTD7 PRSS38 RTL8B CORT KLHDC1 NGB ZNF512B PENK CCIN ELFN2 GHRHR WNT8B EDN1 P2RX7 SFTA2 RBBP8NL RASL10A LOXHD1 SLBP CLDN5 SSX2IP MSMP AKR1B10 KCNE2 NUPR1
C7orf33 IRGM CSRNP1 TMEM244 CTSE GOLGA6A SYPL2 BRICD5 HSD17B8 ABHD16B DIO3 TRMU TMEM204 OPRM1 GH1 TMPRSS15 GRIN1 ARHGEF38 CIMAP1D LSM12 MPL GAD1 MRPS26 KLF1 C1QTNF2
IMPG1 PIH1D2 ZPBP CLUL1 BCAS4 FOXE3 MOBP SCN10A MYADML2 C4BPA UTS2R CCT7 PNOC ZFHX2 CRYGA FAM177B CELF6 LAMP5 LAMP3 CACNG1 NISCH AQP1 WFDC9 KCNH6 IL4R
RHCE DRC5 ITGAL TACSTD2 CXorf65 LMF1 MYBPHL MGAT4D KCNE4 GLRB OCM OR2A25 PCDHB4 RASA4B GPX1 LAMB4 TRPC7 BHLHA9 BOLA2B SLC22A10 ACTL8 PXT1
